# Translation Early Depends Prdm10 GSE135021 1

Organism: Mus musculus
Source: Enrichr library RNAseq Automatic GEO Signatures Mouse
Set type: genes differentially expressed between conditions of a GEO RNA-seq study

Up-regulated or higher (250):
Tars1, Slc1a5, Raly, Arf3, Zan, Prkag2, Cetn3, Slbp, Sigmar1, Pmvk, Meis1, Ephb2, Mlst8, Gm11427, Mpst, Myl12b, Pcolce, Oxr1, Scamp1, Asah1, Utf1, RP24-462N24.2, Usp50, mt-Co3, Arpc4,
Pck2, Magohb, Ptcd2, Lancl2, Dlst, Mrpl34, Usp39, Galnt10, Sri, Rnasek, Mcm4, Mia2, Trim13, Hap1, Tsnax, Pdcl3, Lsg1, Sgk1, Dut, Adgrv1, Wars1, Lars1, Gpr173, Stmn2, Sv2a,
Pip4k2b, Ccnd2, Sars1, Srxn1, Srek1ip1, Psip1, Gna14, Herpud1, Polr2l, Fam187b, Cnot12, Ss18, Ift140, Rcl1, Syvn1, Hsd17b7, Fbxl14, Ppfibp1, Gm28437, Ankrd13a, Them6, Gm7488, Mthfd2, Xpot, Men1,
Prkn, Atpsckmt, Prr19, Morc1, Aplp2, Nars1, Ankmy2, Plxna3, Pgs1, Tmem198b, Mblac1, Prph, Psma7, Eif3b, Atg101, Map7d1, D16Ertd472e, Mettl5, Rpl19, Lsr, Cops5, Gng3, Polr3g, Kcnt1, Dgat2,
Tspoap1, Rrp15, Gars1, Mphosph10, Myl12a, Tst, Ttll7, Ss18l1, Rpl36al, Phb1, Aldh18a1, Rpn2, Lix1l, Tmem88, Nmral1, Strap, Cby1, Hmox2, Gnb2, Dcps, Cdca7l, Kif28, Elovl5, Tpbg, Uchl3,
Ykt6, Acsl3, Ddx54, Cryzl1, Nop16, Uchl1, Shmt2, Prdx2, Ppt2, Wdr3, Bccip, Hdac2, Cct5, Selenop, Lrrc41, Ndst2, Prkci, Tmem260, Aagab, Sumo2, Bpgm, Ptov1, Timm17b, Uqcrh, Mycn,
Pex39, Robo1, Cars1, Uba1, Polr1g, Gripap1, Tmsb4x, Frat2, Uqcrq, Cdipt, Smarca1, Septin11, Enox1, Madd, Cpsf2, Cln8, Mars1, Ralbp1, Mia, Notum, Calm3, Vezf1, Eef1d, Pus7, Flcn,
Vapb, Dnmt1, Pfdn4, Idi1, Sult4a1, Arl14ep, Fyn, Cenpn, Ablim1, Nhs, Slurp1, Ppm1k, Ube2a, Urb2, Sod2, Pqbp1, Frat1, Pygo2, Cul2, GM20678, Palld, Plk4, Aggf1, Det1, Samd9l,
Rsl24d1, Gm29216, Hax1, Polg, Por, Nudt2, Rbis, Psat1, Bicd2, Magel2, Faim2, Cmc2, Mrps11, Tacc1, Tbc1d17, Polr1a, Pafah1b3, Psph, Slc35e2, Pkia, Zfp207, H2az1, Cldn12, Sfr1, Srf,
Cnot6, Calm1, Zfand3, Lrpprc, Il2rg, Nop10, Pclaf, Tcp11x2, Lsm1, Dap3, Tmod3, Aldh4a1, Ap3s1, Fubp1, Psmg3, Ccdc85c, Inava, Atp8a1, Arl6ip6, Sash1, Pelo, Ankrd54, Hyal2, Arpc5l, Selenow

Down-regulated or lower (250):
1700102P08Rik, Acss1, Adgre5, Afap1, Ahnak2, Akap12, Akt2, Als2cl, Ankhd1, Ankrd12, Apoe, Arfgef2, Arl2, Arl4c, Ass1, Atm, Atp9b, Atxn10, AW549877, BC067074, Bcl2, Birc7, Brwd1, Btbd8, C1rl,
C2cd5, Ca13, Cad, Casp8, Ccdc14, Cd24a, Cd55, Cd63, Cd68, Cdc42ep4, Cdhr4, Chmp3, Ciz1, Clcn7, Cltc, Cmtm3, Cnot8, Coro1b, Coro7, Cpeb1, Cpsf4l, Cpt1a, Crispld1, Cspg5, Ctsa,
Ctsl, Cwc27, Cyp4f13, D2hgdh, Dennd1b, Dhx32, Dmbx1, Dock1, Dock11, Dop1b, Dpp7, Dst, Dtna, Dtnbp1, Dync1h1, Dync2h1, Ehhadh, Eif4g3, Eps8l2, Esrrb, Etnk1, Fabp3, Fads6, Fam167a, Fam178b,
Fem1b, Fgd1, Fggy, Flna, Fras1, Ftl1, Fuca2, Gaa, Gask1b, Glmp, Gm2974, Gnpda1, Gpr108, Gpx4, Grn, Gtf3c1, H6pd, Hexa, Hjurp, Hmcn2, Hnrnpul1, Cpd, Hoxc13, Hps1, Hs1bp3,
Hspg2, Icam1, Idua, Igf2bp3, Igfals, Ikbkg, Impact, Inpp5k, Iqgap1, Irs2, Itgav, Kdsr, Kirrel2, Klhl26, Klhl42, Lama5, Laptm4b, Liph, Lrrc15, Madcam1, Magi3, Man2b1, Map4k5, Mcoln1, Med12l,
Mfsd12, Micall1, Mov10, Mpdz, Mroh1, Mta1, Psap, Mtcl2, Mus81, Myo18a, Nceh1, Ncoa2, Nectin2, Neil3, Neo1, Nfe2l2, Notch2, Npc2, Nphp4, Nphs1, Numbl, Nup188, Nup210, Odf2, Ogdhl,
Osbpl1a, P2rx4, Patl2, Paxip1, Pgap6, Phka2, Pi4ka, Pip4p2, Pkn3, Plbd2, Plekhg5, Plvap, Plxna2, Pomgnt1, Ppp4r1l-ps, Prdm1, Prdm10, Prdm16, Prkdc, Psmb7-ps2, Pspc1, Tep1, Ptgr1, Ptpn21, Ptprf,
Pycard, Rab17, Rab3il1, Ranbp17, Rap1gap, Rasgef1a, Rasgrp4, Renbp, Rgp1, Rhbdd3, Rimklb, Rnf169, Rnf213, Rragd, Rtkn, S100a13, Scaper, Scube3, Sema4b, Sgpl1, Sh3d19, Sh3pxd2a, Shroom3, Six1, Six4,
Ski, Slc12a6, Slc23a2, Slc37a2, Slc39a4, Slc44a2, Slc9a8, Smarcc2, Smcr8, Smg6, Snx29, Snx30, Snx8, Sord, Sowahb, Spta1, Srgap1, Srgap3, Stag1, Stard8, Sulf2, Svil, Tbc1d24, Tbc1d5, Tcn2,
Tek, Tent2, Tmco4, Tmem144, Tmem150a, Tmem217b, Tollip, Tpp1, Trim54, Trio, Trpm7, Ttc12, Ttc21a, Uap1l1, Usf2, Wdfy1, Wdr62, Wdr81, Whrn, Wrn, Wscd1, Ybx2, Zfp655, Zfp704, Zswim8

Study: GSE135021
